Organism: Homo sapiens
Source: Enrichr library RNAseq Automatic GEO Signatures Human
Set type: genes differentially expressed between conditions of a GEO RNA-seq study

Up-regulated or higher (250):
POLR2J2, RPL38P4, GUCY2C, INSYN2A, NOL4L, GPR19, KCNK7, KMT2C, GRPR, RP11-77H9.1, FERP1, AL354828.2, DNM1P51, FCAR, BGLAP, RGPD6, EXOSC3P1, MAS1, RPS16P9, RFPL4A, STIMATE-MUSTN1, WASH4P, NPIPB15, RP11-613M10.9, HSPB6,
KRT18P7, MSH4, TMEM121, DDX12P, NBPF20, RP11-87C12.2, EP300, INPP5D, GALNT16, HSPB9, TDRD12, FOXD4L1, ZNF385C, RP11-75A9.3, EIF1AY, SLC13A3, SIGLEC8, CPEB1, TGM5, TMEM45A, DNM1P46, AP006285.1, PCDHGA2, ZNF677, RPL23AP53,
SULT1A3, NOS1AP, ADAM29, CD72, AC021106.1, CFAP210, PDE6B, CYP1B1, PKDREJ, RPL13AP5, MT-CYB, HTN1, ZBP1, RERG, C1orf167, AC010287.1, SLC15A1, RP11-552F3.12, RP11-2C24.9, CLSTN2, RP11-298I3.5, BCL2L14, RP11-153M7.3, CLDN20, CBX3P2,
RP4-657E11.10, RP11-823P9.3, POC1B-GALNT4, HSD17B1P1, HNRNPA3P9, EEF1E1-BLOC1S5, CH17-431G21.1, PIK3AP1, NEK5, SYS1-DBNDD2, RP11-290H9.2, VSIG2, ADAM12, RP11-617J18.1, FAM27B, FMN2, KCNK3, MYSM1, DDX11L10, TTLL9, PLA2G2C, NRXN1, NUP210L, SSX2B, KLRG1,
CFAP91, SCGB3A2, PCDHGC3, ETV2, SMIM11, ENG, DNALI1, AC003002.6, RP11-334L9.1, CTD-3105H18.16, CLDN2, CTCFL, GABRR2, ERBB4, GCM1, SLC17A7, RP11-497H16.5, CXCL10, ARL14EPL, NOL4, RP11-295P9.13, RP11-726G1.1, AMIGO3, SNX29P2, PHB1P9,
CSPG5, IFITM10, RNF207, GSTT2, EPHA6, TMEM86A, AC114755.7, LILRB1, CCDC144A, RP11-346M5.1, SLC22A25, CTC-575D19.1, LBHD1, CTD-2369P2.12, PFN1P8, AL136097.1, ACOT1, CFAP299, SLC14A2, HMOX1, AP006285.2, RP13-130D24.1, PMS2P7, GBP4, SH3BGR,
FOXH1, GVINP1, MRLN, AL023806.1, CTC-429P9.4, CEMIP, HMGB1P5, ATP8B3, SLC26A8, PRR5, QRFP, ZNF665, RP11-507M3.1, TEX35, SMG1P3, RHD, SLC25A27, ADH6, CDH8, RP11-949J7.8, AC011330.5, NPIPB3, MSMP, CDRT4, DMC1,
APELA, OTX1, SEC31B, MPIG6B, ZNF385D, ADGRF3, SPAG17, KRT87P, RGL4, PPIAP22, ACTA2, DDX50P1, C10orf143, LL0XNC01-221F2.2, GUSBP9, CTD-2192J16.20, PCNPP3, EPHA1, HLA-DOB, PCDHGB7, PRDM7, NOS1, GAPDHP65, MAPK8IP2, TRIM17,
HRK, CTD-2319I12.10, EFHB, CCDC141, TRIM73, MS4A10, DHRS3, OTOA, KRT8P39, ARL2-SNX15, CELF6, CCDC40, LCA5L, RP11-146E13.5, SPDYE16, HYAL1, SPATA31G1, HRCT1, RP5-961K14.2, CTB-60B18.10, RP11-423H2.1, TLR10, EMILIN3, ST20-MTHFS, BSN,
OR4A14P, MORF4L1P1, AC002985.3, GTF2IRD1P1, PKD1L1, VCAN, AGBL2, GP1BA, AGAP12P, STK31, ASB4, ANXA2R, MUC6, AP000350.10, CDH17, MSANTD1, ZNF962P, RP11-44M6.3, RP11-435I10.3, CHKB, LRRC15, PAPLN, TMEM198B, SAPCD1, TUBB2BP1

Down-regulated or lower (250):
AP000347.4, NPM1P6, PCDH15, LHX6, PPIAP29, RP11-766F14.2, CTD-2192J16.24, C6orf58, H3P4, SLCO2B1, FCER1G, RP11-134E15.2, TUBBP10, PKDCC, SGCZ, BP-21201H5.1, LVRN, RP11-15J10.1, ITGA7, PMS2P6, PMS2P4, IL15, NPM1P25, NICOL1, AC012314.5,
FABP3, RP11-130L8.3, KBTBD8, CORO7-PAM16, MICOS13, KLHL30, ZNRD2, LA16C-3G11.7, FGFR2, MRPS28, FST, GAL, UBE2Q2P16, RP11-48B14.1, CKMT1A, POMZP3, RPL7P11, OXTR, AC012314.3, ZNF487, LILRA5, MMP10, ENO1P1, AC145212.1, RP11-203F10.6,
ITGAL, BHMT, VSTM1, PPP4R3C, RP11-848G14.2, FAAH, EPSTI1, EIF4A1P7, RP11-64C12.3, ZNF667, TMC2, CTD-2192J16.17, BMS1P12, SACK1B, CA3, DCDC2, CLDND2, LLNLF-173C4.2, ZNF404, AC009060.2, ATP6V1G2-DDX39B, AL513523.2, RPS3AP49, AC012314.1, SPCS2P4,
TUBB8, ACTBP1, HES4, AC092641.2, UBBP4, RP11-755J8.1, NANOG, KBTBD11-OT1, RGPD3, RP11-345J13.1, GPR75-ASB3, TPTE2P6, AC083899.3, SULT1A4, BNIP3P1, RP11-432B6.3, RBFOX3, FBLN5, LINC00933, ZDHHC13, SMN1, FGF22, RNASEK-C17orf49, RP11-347C12.1, RP11-977G19.10,
PMF1, RP11-162P23.2, ZNF816-ZNF321P, MRPL38, H2BW2, CYP21A1P, TSPAN2, FADS6, RAP1GAP, ZNF883, RTBDN, AC012314.4, GNL3LP1, KIAA0040, MTCO3P12, EEF1A1P33, RP11-505K9.4, APBB1IP, THAP12P7, ZNF90P1, RASA4CP, NUS1P2, NHLRC4, BORCS8, RP11-136C24.3,
CTD-3214H19.4, ST8SIA1, RP11-177C12.1, RP11-124L9.6, KATNBL1P3, FOXO6, RP11-104D3.2, ADA2, CTD-2026D20.3, PRR22, TCP10L, RP11-15K19.2, RPL7AP60, RP11-307P22.1, CHKB-CPT1B, AIPL1, RPS18P9, BOLA2B, PCDHGB8P, ZMYND10, CDIN1, HSPB8, AL513523.1, RP4-682C21.2, FTH1P3,
AL021546.6, DNAJC19P9, RP11-1415C14.4, CLDN3, RP11-110J1.2, AC012314.6, CPNE4, C3orf49, DMGDH, EIF4EBP3, TRAPPC3L, RP11-815J4.6, RP11-152F13.13, SARM1, PNPLA1, ASB12, RP11-140L24.4, C8orf44-SGK3, RP11-468E2.1, SALL1, CNGB1, RPSAP17, AK3P3, AL513122.1, ETF1P2,
AVPR1A, MTTP, TF, NDUFC2-KCTD14, ACTR3C, SBK1, TMEM160, DDX19B, LSM12P1, ABHD14A-ACY1, FAR2P1, EVC2, OR2A9P, AC000089.3, SUGT1P1, SEPTIN7P9, TPI1P1, MARCKSL1P2, CSNK2A3, COL11A1, RP11-1348G14.1, AP000275.65, RP3-347M6.1, CKLF-CMTM1, RP11-176H8.1,
SURF2, BLOC1S5-TXNDC5, RPS2P46, CLMB, CLEC18B, PRSS40A, ABCC6P2, GSTT1, ULK4P3, CEMP1, RP11-77K12.1, RBM44, AC255361.1, RPL4P4, AC006011.4, TMPRSS3, PGAM1P5, EIF4EBP1, PMS2P5, GAS2, RP3-461F17.3, RPL36A-HNRNPH2, RP11-574F21.3, RP11-231C14.4, PTGER3,
EIF1AXP1, CAGE1, CNNM1, RP11-507K12.1, LRRC37A, MFAP2, RP11-452G18.2, CTD-2021K4.1, AD000671.6, OLAH, AC074141.1, MYCBPAP, TSNAX-DISC1, PRELID1P1, MCEE, AC012314.2, ABC7-42404400C24.1, RP11-815N9.2, CD27, FDXACB1, CTD-2192J16.15, CATSPERZ, CTD-2514C3.1, LYZ, SMIM11B

Gene list: H3K4Ox-Mediated Condensation Protects Damage GSE96064 1
Study: GSE96064
